TXNDC5
Homo sapiens, CM4AI KOLF21J CRISPRi Gene Perturbation Atlas, Harmonizome

Up-regulated genes (203):
RETNLB, TCERG1L, FNDC8, HTR3E, CSF1, SLC22A16, CCDC186, OR14A16, NTN1, ETFA, SRI, LHFPL7, STAT5A, CEACAM1, CIPC, C3orf22, LIN54, AREG, SEPTIN12, PHOSPHO1, NPC1L1, SHCBP1L, IL5, RHAG, RNF103,
KHDC1L, B3GNT5, GLI1, DEFB1, TCN1, BCL2L1, NDUFAF7, TRAP1, ZG16B, ITGBL1, PGC, C20orf144, KLK15, UTS2, LITAFD, GALNT15, GP1BA, CYP4B1, SLC22A7, EPX, TNR, IL10, PRR18, SHISA7, IL37,
BSX, DHX29, G6PC1, TLR6, NTRK1, MAP1LC3C, ZACN, CYP26C1, H2BK1, LY6H, SLC22A10, PCDHA7, FBXL16, FCAR, HOPX, VPS16, TRPV6, GJD2, VKORC1L1, PLEK2, NXPE2, CDH19, RASSF10, TLX2, CLCNKB,
HBM, PTPN7, MGAT5, SSC4D, DMTN, C19orf33, CPSF4L, TBC1D26, ABCG8, FBLN1, MCHR2, LMOD2, DLEU7, SOWAHA, SMIM43, RNASE6, C1orf141, CIMIP2A, KHDC3L, TNFRSF13B, PRG3, KCNJ3, FOLR1, GARIN4, FGF10,
MPIG6B, GP5, RMDN3, FAM86B2, DCAF4, OCSTAMP, LRCOL1, SRARP, TBC1D21, SPMIP11, NAPRT, ELMO2, C16orf78, GSG1L2, PCDHGA10, TAS2R50, MSLN, FOXC1, FABP1, TMEM41B, RNASE13, UFSP1, SNTN, CBX4, ISL1,
NXPE1, DRC9, KDELR3, CMPK2, CSNK2A2IP, SPATA25, NTN5, UGT2B7, TMPRSS6, SRPX, VSX2, FGF21, SCG2, NUTM2A, SDC3, ADAM20, PCDHGA12, CDKN2B, KLF1, CD79A, NCKAP1L, ASB14, CLEC18C, TNFRSF6B, SCRT1,
MS4A13, HKDC1, NPBWR1, LTA, ADH7, CIMIP6, INTS12, HEPACAM, ABCA4, PITHD1, OR10R2, OR4D2, RS1, KCNA2, DMRT1, ANGPT2, TOMM20L, MAG, ZNF516, OR5H14, KLHL41, DOCK3, P4HA1, CYP2E1, FH,
IL21R, PABPC1L2A, HSF4, ROPN1L, AQP1, MEPE, AHCYL2, ADAM29, CD19, P2RY13, CTXN2, OR2AG1, C1orf232, POSTN, KLKB1, GK3, PSCA, DMWD, CRIP2, RNF227, ALOXE3, COMP, PTGS2, SNED1, PASD1,
LRRC61, ANKRD61, KCTD1
